CPC018 MCF7 24H-d 4476-10.0
Homo sapiens, Enrichr library LINCS L1000 Chem Pert

Set type: genes differentially expressed after treatment with a drug or compound
Resource: https://clue.io/

Up-regulated or higher (43):
- RFPL2 (ret finger protein like 2)
- GMFB (glia maturation factor beta)
- ANKRA2 (ankyrin repeat family A member 2)
- CDC14A (cell division cycle 14A)
- PTK2B (protein tyrosine kinase 2 beta)
- RFX1 (regulatory factor X1)
- BRD3OS (BRD3 opposite strand)
- ASCL1 (achaete-scute family bHLH transcription factor 1)
- SEC23A (SEC23 homolog A, COPII component)
- APRT (adenine phosphoribosyltransferase)
- ALDH9A1 (aldehyde dehydrogenase 9 family member A1)
- EIF5A (eukaryotic translation initiation factor 5A)
- PMS2P5 (PMS1 homolog 2, mismatch repair system component pseudogene 5)
- CARTPT (CART prepropeptide)
- ALDOA (aldolase, fructose-bisphosphate A)
- IL16 (interleukin 16)
- DNAJC6 (DnaJ heat shock protein family (Hsp40) member C6)
- CLIP1 (CAP-Gly domain containing linker protein 1)
- KAZN (kazrin, periplakin interacting protein)
- CLEC7A (C-type lectin domain containing 7A)
- EDA (ectodysplasin A)
- PSG3 (pregnancy specific beta-1-glycoprotein 3)
- AMACR (alpha-methylacyl-CoA racemase)
- DUSP3 (dual specificity phosphatase 3)
- L1CAM (L1 cell adhesion molecule)
- PPP1R14B (protein phosphatase 1 regulatory inhibitor subunit 14B)
- VCL (vinculin)
- STK10 (serine/threonine kinase 10)
- BHLHE40 (basic helix-loop-helix family member e40)
- GPRASP3 (G protein-coupled receptor associated sorting protein family member 3)
- IGHM (immunoglobulin heavy constant mu)
- ABR (ABR activator of RhoGEF and GTPase)
- LHX1 (LIM homeobox 1)
- ASB4 (ankyrin repeat and SOCS box containing 4)
- CD47 (CD47 molecule)
- TANC2 (tetratricopeptide repeat, ankyrin repeat and coiled-coil containing 2)
- ATP6V0E1 (ATPase H+ transporting V0 subunit e1)
- STX1A (syntaxin 1A)
- CRELD2 (CRELD disulfide isomerase 2)
- ZC3H7B (zinc finger CCCH-type containing 7B)
- UTP25 (UTP25 small subunit processome component)
- ARHGAP12 (Rho GTPase activating protein 12)
- IDUA (alpha-L-iduronidase)

Down-regulated or lower (11):
- ATP5F1D (ATP synthase F1 subunit delta)
- NR3C1 (nuclear receptor subfamily 3 group C member 1)
- CACNA1I (calcium voltage-gated channel subunit alpha1 I)
- LHFPL6 (LHFPL tetraspan subfamily member 6)
- ATXN10 (ataxin 10)
- CPS1 (carbamoyl-phosphate synthase 1)
- SMNDC1 (survival motor neuron domain containing 1)
- DKK3 (dickkopf Wnt signaling pathway inhibitor 3)
- HCN2 (hyperpolarization activated cyclic nucleotide gated potassium and sodium channel 2)
- HTATSF1 (HIV-1 Tat specific factor 1)
- FMO2 (flavin containing dimethylaniline monoxygenase 2)
